Organism: Mus musculus
Source: Enrichr library RNAseq Automatic GEO Signatures Mouse
Set type: genes differentially expressed between conditions of a GEO RNA-seq study

Up-regulated or higher (250):
2310022A10Rik, 2610005L07Rik, 6820431F20Rik, A730015C16Rik, Actl10, Acvr1c, Ahnak2, Ak5, Anapc15, Ank, Ankrd33b, Arhgap32, Arhgef33, Arpp19, Arpp21, Asns, Atf3, Atf4, Atp1a3, Atxn7l3, Baz2a, Bcl11a, Bgn, Bin1, Bsn,
C4b, Cacnb4, Calm1, Camk2g, Camk2n1, Camk4, Camta1, Ccdc74a, Ccl9, Cdh2, Cdk16, Cdk5r1, Cdk5r2, Celsr2, Cep95, Chst7, Ciart, Ckb, Cnih3, Col7a1, Coro2b, Cpeb1, Cplx2, Cry2, CT868723.1,
Cul9, Dbp, Dcx, Defb42, Dennd6b, Dgkg, Dgki, Dhrs9, Dlk1, Dnajc21, Dnhd1, Dpf1, Dpm1, Dscaml1, Dynll2, E2f1, Efr3a, Eipr1, Engase, Eno2, Hlf, Epb41, Fam135b, Fam13c, Fam177a,
Fanca, Fbxl16, Fbxo31, Fdft1, Fggy, Flywch1, Fndc10, Fras1, Frat1, Gdi1, Glce, Glipr1, Glp2r, Gm10033, Gm10076, Gm10171, Gm10309, Gm12418, Gm12892, Gm14288, Gm14322, Gm18325, Gm20946, GM21967, Gm21992,
Gm4217, GM42742, Gm42878, Gm6733, Gm6863, Gm7803, Gm9726, H2ac13, H2ac25, Hapln4, Hivep3, Hmgcs1, Hr, Hrh3, Hspa12a, Hspb8, Idua, Ift27, Ift70a2, Igsf9b, Il1a, Insig1, Jun, Kcna1, Kcnip3,
Kcnj9, Kcnma1, Kcnq2, Kif1a, Kif6, Kmt2e, Lekr1, Limch1, Lnx2, Lyrm9, Lzts1, Macir, Mamld1, Map1a, Mapk1, Mapk3, Mef2d, Mmachc, Mphosph9, Mrpl1, Msmo1, mt-Atp6, Mtrfr, Mttp, Mybl1,
Mylip, Myo5a, Napb, Ndst3, Necab3, Nefm, Nlrx1, Npcd, Nptx1, Ntng2, Or10h1, Phactr1, Phospho1, Pias4, Pik3ip1, Pip5k1c, Pkia, Plcb1, Plch2, Plekha6, Potefam3b, Ppp1r36dn, Prkab1, Prnp, Psme2b,
Ptpre, Pwwp3a, Rab26, Rab6b, Rbfox3, Rgs4, Rnf145, RP23-253I14.4, RP23-478B10.1, Rpl15-ps2, Rpl17-ps9, Rplp0, Rps18-ps5, Rps6ka5, Rps7, Rtn1, Sephs2, Setbp1, Sh3bgrl2, Sh3gl2, Sirpa, Slc12a5, Slc20a1, Slc25a22, Slc39a2,
Slc50a1, Slfn9, Smco1, Snap25, Sncb, Snph, Acat2, Sox11, Spata31f3, Sqle, Sqstm1, Srcin1, Srgap3, Srp54a, St6galnac5, Strbp, Sun1, Sun2, Sv2b, Syn1, Syn2, Syngr1, Taf9, Tbc1d24, Tef,
Tlcd3b, Tmem178b, Tmem18, Tmem267, Tpi1, Tuba1a, Ube2o, Ubox5, Unc5a, Upb1, Usp22, Vmn1r-ps151, Blm, Wbp2, Wdr45, Yars1, Ypel3, Ywhag, Ywhah, Zbtb7a, Zfa-ps, Zfp113, Zfp367, Zfp811, Zfyve28

Down-regulated or lower (250):
Aars2, Actn1, Adamts4, Agrn, Akt1, Aldh5a1, Amigo2, Ano5, Aph1b, Ar, Arap2, Arhgef11, Arhgef17, Arhgef3, Arpc5, Asap2, Atp6-ps, B2m, B3galt5, B4galnt3, Bcl6, Bcorl1, Bdnf, Bhlhe22, Bmi1,
Bpnt1, Brd9, Brpf3, Cabp7, Calhm5, Ccdc71l, Ccnd1, Cd34, Cdh24, Cdh6, Cfap100, Chp2, Chrna5, Chst2, Clip4, Clptm1l, Cntn4, Cntnap5b, Cntnap5c, Cog1, Col6a4, Ctxnd1, Cyp26b1, Cys1, Dact3,
Dapp1, Ddit4l, Dio2, Dmd, Dnah9, Dnajb5, Doc2b, Drd5, Dtx4, Dusp4, Dusp5, Egr1, Egr4, Elfn1, Nbl1, Errfi1, Fabp3, Fam98c, Fgf2, Fsd1, Gabra5, Glra3, Glt8d2, Gm10052, Gm12033,
Gm13453, Gm13991, Gm14176, Gm15387, Gm17538, GM20671, Gm21596, Gm28539, Gm34583, Gm3883, Gm43096, Gm45140, Gm5931, Gm7347, Gm7984, Gm8281, Gm8546, Gm8730, Gm9385, Golga7b, Golm1, Gpr12, Grem1, Gse1, H2bc8,
H3c8, Hace1, Hapln1, Hdac9, Heca, Hectd2, Hs3st4, Htr1a, Htr1b, Htr1f, Hunk, Idh2, Il16, Inka1, Inpp5j, Ints6l, Iqgap2, Ism1, Kcnd2, Kcnh3, Kcnip2, Kcnk2, Kcnv1, Kdm2a, Kifc3,
Kl, Klhl13, Krt12, Lats2, Lratd1, Lratd2, Lrp4, Lrrn1, Lsm4, Ly6e, Lypd1, Lysmd1, Man1a, Man1a2, Map3k13, Map3k15, Marchf4, Marcks, Mast4, Mc4r, Metrnl, Mlip, Mn1, mt-Nd3, Mtcl2,
Myoc, Nab2, Ndst4, Nell1, Neto2, Neurod6, Nfatc2, Nrf1, Arc, Nol4, Npdc1, Nptx2, Npy, Nr4a1, Nr4a3, Nrsn1, Olfml2b, Osbpl11, Pcdh20, Pds5b, Peli3, Phf21b, Pik3cd, Pkp2, Plcz1,
Plekhg1, Plekhg4, Pole4, Prkg1, Prmt2, Ptch2, Ptn, Ptpn3, Ptpn9, Pwwp4a, Ramp2, Rapgef4, Rasa2, Rasd1, Rem2, Rgs8, Cck, Rnaset2a, Rragb, Rsl1, Ryr1, Ryr3, Sccpdh, Selenom, Sema6c,
Shc3, Shf, Shisa7, Shroom2, Sidt1, Slain2, Slc24a3, Slc30a10, Slc30a3, Slc35e4, Slc66a2, Slc9a5, Smad7, Smim3, Sms-ps, Sorcs3, Spink8, Srf, Srgap1, Sstr4, St8sia3, Stac, Stbd1, Strip2, Svep1,
Tbc1d1, Thbs4, Thsd4, Tle1, Tmcc3, Tmem131l, Tmem151b, Tmem158, Tmem191, Tmem200a, Tnxb, Trhde, Trpc5, Txnip, Ubac2, Unc13b, Wfs1, Wnt2, Wnt9a, Zbtb46, Zdhhc2, Zdhhc23, Zfp189, Zfp831, Zfpm1

Gene list: Concert Foxo Autism-Associated Behaviors GSE72196 1
Study: GSE72196
